Organism: Homo sapiens
Source: Harmonizome dataset Carcinogenome Chemical Perturbation Carcinogenicity Signatures
Set type: small molecule perturbation
Association: gene-small molecule perturbation associations by differential expression of gene following small molecule perturbation
Measurement: gene expression by L1000 assay

Increased expression (76):
P4HTM, ST3GAL5, ADRB2, MLLT11, DYRK3, HERC6, AMDHD2, PPARG, PRR15L, CHN1, CHAC1, MYLK, MINDY1, GSTZ1, GPER1, CSK, CLPX, DMTF1, VGLL4, DENND2D, SFTPB, ZNF589, CCL2, SMARCD2, UBQLN2,
TEX10, TAC4, BFSP2, IKBKE, ZP2, CYCS, SLC66A3, NFATC4, KRT9, CELA3B, CCNF, PLA2G2E, GATA3, INSL6, CLPB, ALS2CL, CDX4, KRT33A, SMG6, TEC, SCYL3, PCDHGA8, CUZD1, CELA3A, CILP,
CELA2B, IRGC, PRSS58, NOSIP, DCAF4, CTRB1, CTRB2, GUCA1B, SHC3, TTC21B, NANOS3, AGRP, HTR1D, TP73, LY86, CLPS, RPGRIP1, BCAS4, SEC14L4, IHH, TSPO2, KCNQ3, EBLN2, CNTN2, COL19A1,
WDR91

Decreased expression (27):
- TRIB3 (tribbles pseudokinase 3)
- YME1L1 (YME1 like 1 ATPase)
- CASP7 (caspase 7)
- CDKN1B (cyclin dependent kinase inhibitor 1B)
- PPP2R3C (protein phosphatase 2 regulatory subunit B''gamma)
- TSPAN4 (tetraspanin 4)
- TM9SF3 (transmembrane 9 superfamily member 3)
- ZMIZ1 (zinc finger MIZ-type containing 1)
- KDM3A (lysine demethylase 3A)
- SLC7A5 (solute carrier family 7 member 5)
- ZDHHC6 (zDHHC palmitoyltransferase 6)
- GLOD4 (glyoxalase domain containing 4)
- CCNB2 (cyclin B2)
- NGRN (neugrin, neurite outgrowth associated)
- ANKRD10 (ankyrin repeat domain 10)
- RAI14 (retinoic acid induced 14)
- PTPRK (protein tyrosine phosphatase receptor type K)
- FAIM (Fas apoptotic inhibitory molecule)
- COG4 (component of oligomeric golgi complex 4)
- FOS (Fos proto-oncogene, AP-1 transcription factor subunit)
- PCNA (proliferating cell nuclear antigen)
- BZW2 (basic leucine zipper and W2 domains 2)
- WAC (WW domain containing adaptor with coiled-coil)
- MYL9 (myosin light chain 9)
- TLCD3A (TLC domain containing 3A)
- TDP2 (tyrosyl-DNA phosphodiesterase 2)
- KHDC4 (KH domain containing 4, pre-mRNA splicing factor)

Set: CRCGN012_HEPG2_24H:J05
trisodium 5-oxo-1-(4-sulfonatophenyl)-4-[(e)-(4-sulfonatophenyl)diazenyl]-2,5-dihydro-1h-pyrazole-3-carboxylate 1.29 um perturbation at 24 h in HEPG2 (Carcinogenome)
